Organism: Homo sapiens
Source: Harmonizome dataset Tahoe Therapeutics Tahoe 100M Perturbation Atlas
Set type: drug perturbation
Association: gene-drug perturbation associations by differential expression of gene following drug perturbation
Measurement: gene expression by RNA-seq

Increased expression (100):
- TIMP3 (TIMP metallopeptidase inhibitor 3)
- CD55 (CD55 molecule (Cromer blood group))
- IL1RAPL1 (interleukin 1 receptor accessory protein like 1)
- MTSS1 (MTSS I-BAR domain containing 1)
- LMO7 (LIM domain 7)
- SLC35F3 (solute carrier family 35 member F3)
- PDE4D (phosphodiesterase 4D)
- PALM2AKAP2 (PALM2 and AKAP2 fusion)
- PDLIM5 (PDZ and LIM domain 5)
- KCNMA1 (potassium calcium-activated channel subfamily M alpha 1)
- DPYD (dihydropyrimidine dehydrogenase)
- HERC4 (HECT and RLD domain containing E3 ubiquitin protein ligase 4)
- ST3GAL6 (ST3 beta-galactoside alpha-2,3-sialyltransferase 6)
- RAI14 (retinoic acid induced 14)
- B2M (beta-2-microglobulin)
- RASAL2 (RAS protein activator like 2)
- EXT1 (exostosin glycosyltransferase 1)
- GBE1 (1,4-alpha-glucan branching enzyme 1)
- PSD3 (pleckstrin and Sec7 domain containing 3)
- HIVEP3 (HIVEP zinc finger 3)
- ALCAM (activated leukocyte cell adhesion molecule)
- HMGA2 (high mobility group AT-hook 2)
- EFNA5 (ephrin A5)
- MACF1 (microtubule actin crosslinking factor 1)
- NRIP1 (nuclear receptor interacting protein 1)
- CDK6 (cyclin dependent kinase 6)
- LAMC2 (laminin subunit gamma 2)
- AKAP13 (A-kinase anchoring protein 13)
- RABGAP1L (RAB GTPase activating protein 1 like)
- INTS6 (integrator complex subunit 6)
- MECOM (MDS1 and EVI1 complex locus)
- ASPH (aspartate beta-hydroxylase)
- PLS3 (plastin 3)
- PTK2 (protein tyrosine kinase 2)
- MSN (moesin)
- ASAP1 (ArfGAP with SH3 domain, ankyrin repeat and PH domain 1)
- HSP90AA1 (heat shock protein 90 alpha family class A member 1)
- JMJD1C (jumonji domain containing 1C)
- ZSWIM6 (zinc finger SWIM-type containing 6)
- UTRN (utrophin)
- TSC22D1 (TSC22 domain family member 1)
- ANO1 (anoctamin 1)
- HDAC9 (histone deacetylase 9)
- ADAMTS6 (ADAM metallopeptidase with thrombospondin type 1 motif 6)
- BCAR3 (BCAR3 adaptor protein, NSP family member)
- HIVEP2 (HIVEP zinc finger 2)
- RAD51B (RAD51 paralog B)
- ZEB1 (zinc finger E-box binding homeobox 1)
- RNF217 (ring finger protein 217)
- MBNL1 (muscleblind like splicing regulator 1)
- DOK5 (docking protein 5)
- ASAP2 (ArfGAP with SH3 domain, ankyrin repeat and PH domain 2)
- FUT8 (fucosyltransferase 8)
- DOCK5 (dedicator of cytokinesis 5)
- IMMP2L (inner mitochondrial membrane peptidase subunit 2)
- EGFR (epidermal growth factor receptor)
- EXOC4 (exocyst complex component 4)
- DDX60L (DExD/H-box 60 like)
- THSD4 (thrombospondin type 1 domain containing 4)
- PRSS23 (serine protease 23)
- DGKH (diacylglycerol kinase eta)
- IFI44L (interferon induced protein 44 like)
- KLF5 (KLF transcription factor 5)
- MAP4K4 (mitogen-activated protein kinase kinase kinase kinase 4)
- CALB1 (calbindin 1)
- SULF1 (sulfatase 1)
- AMOTL1 (angiomotin like 1)
- ATP2B4 (ATPase plasma membrane Ca2+ transporting 4)
- LRRFIP1 (LRR binding FLII interacting protein 1)
- INPP4B (inositol polyphosphate-4-phosphatase type II B)
- SULF2 (sulfatase 2)
- IFIT3 (interferon induced protein with tetratricopeptide repeats 3)
- DST (dystonin)
- N4BP2L2 (NEDD4 binding protein 2 like 2)
- SMYD3 (SET and MYND domain containing 3)
- CDH11 (cadherin 11)
- TMSB4X (thymosin beta 4 X-linked)
- EIF4G3 (eukaryotic translation initiation factor 4 gamma 3)
- IFIT2 (interferon induced protein with tetratricopeptide repeats 2)
- KCNK1 (potassium two pore domain channel subfamily K member 1)
- NAV2 (neuron navigator 2)
- ZMYND8 (zinc finger MYND-type containing 8)
- AGAP1 (ArfGAP with GTPase domain, ankyrin repeat and PH domain 1)
- APLP2 (amyloid beta precursor like protein 2)
- GRB10 (growth factor receptor bound protein 10)
- RPL37 (ribosomal protein L37)
- HSP90AB1 (heat shock protein 90 alpha family class B member 1)
- PICALM (phosphatidylinositol binding clathrin assembly protein)
- TGM2 (transglutaminase 2)
- MPRIP (myosin phosphatase Rho interacting protein)
- FTH1 (ferritin heavy chain 1)
- BRIP1 (BRCA1 interacting DNA helicase 1)
- EIF2AK2 (eukaryotic translation initiation factor 2 alpha kinase 2)
- ZC3H12C (zinc finger CCCH-type containing 12C)
- MBOAT2 (membrane bound glycerophospholipid O-acyltransferase 2)
- MCL1 (MCL1 apoptosis regulator, BCL2 family member)
- PODXL (podocalyxin like)
- SVIL (supervillin)
- ABL2 (ABL proto-oncogene 2, non-receptor tyrosine kinase)
- LPP (LIM domain containing preferred translocation partner in lipoma)

Decreased expression (100):
GAPDH, NAMPT, H1-0, PTMA, KRT17, ARL6IP1, HSPA5, OGA, POLR2A, ALDH3A1, ANLN, NDRG1, KDM3A, LOC112694756, TMSB10, EMP1, GPRC5A, LMNA, TNFRSF10D, NPEPPS, SEMA4B, IRF2BP2, CEMIP, HYCC2, YBX3,
ANKRD33B, ANXA2, GOLGA4, LMAN1, FSCN1, RBM39, SLC45A4, GNAS, ARFGEF2, RLF, SPAG9, MORF4L2, PDK3, TOP2A, CUL4B, AHNAK, CAVIN1, NUCKS1, S100A2, CD99, S100A6, MINDY2, SYPL1, ERO1A, ALDH1A3,
MARCHF6, YWHAZ, GATA6, SEC22A, PJA2, MT1X, COPB1, CTNND1, RAB6A, LGALS1, KDM5B, WSB1, SRP54, IER3, SEC31A, S100A4, STC1, BRWD3, CLU, NDFIP1, TKT, VDAC1, S100A10, CAV1, KIAA1217,
IGF2, NUP58, NRG1, FHIP1A, MAP3K2, BZW2, KRT14, HSP90B1, TMEM263, SUCO, ARRDC3, DLG1, HERC3, CKAP2, KHDRBS1, HELZ, PNISR, HP1BP3, SH3BGRL3, ZNF217, ARF1, DSTN, CD47, RBPJ, AP3B1

Set: Clotrimazole_Hs 766T
Clotrimazole perturbation in Hs 766T cell line (Tahoe Therapeutics)
